cisapride-3305
Homo sapiens, Harmonizome dataset CMAP Signatures of Differentially Expressed Genes for Small Molecules

Set type: small molecule perturbation
Association: gene-small molecule associations by differential expression of gene following small molecule perturbation
Measurement: gene expression by microarray

Increased expression (98):
ZNF235, SLC9A5, ADAM12, METTL5, ITGB3, AQP3, MRPS12, GRM1, MEGF6, ZNF254, ATP6V1B1, RIMS3, MDM4, MAGEA5P, BMP1, TRMT44, HCAR3, ART1, GM2A, H4C1, HROB, SOX12, FN1, HEY2, FBXW10B,
ARHGAP44, WNT10B, GNG3, RXRB, TSNAXIP1, DAPK3, RHBDL1, DNAJA4, ADAP2, TSC2, TRAIP, GGT1, GPRIN2, FBXW4P1, TMEM63A, KLF3, JPT2, CD3D, FOXN3, QKI, NBL1, MYL4, ATXN2L, RAD54L2, APBA2,
SAPCD1, LCOR, ARHGAP4, ZNF500, HOXC8, FGF18, GPC1, BCL2L10, MBP, ABHD6, SLC35E2A, PHOX2A, JAKMIP2, FANCA, WDTC1, RCBTB2, ZNF614, KLHL25, PDCD2, ZNF286A, SH3GL3, TCF25, SPHK2, PDE4DIP, MR1,
G3BP1, CDC42BPA, RELB, MYL10, SLC17A4, FMO5, NUP188, LPCAT4, HLA-DPA1, IRS2, CACNA1A, HRH3, GSTP1, INHBE, RSU1, SOX21, BTG3, CEACAM4, DBF4B, GRIK5, ARTN, CD8A, H2BC15

Decreased expression (100):
ABLIM3 ACADS ACTR3B ADGRL2 ADM AGMAT AKR1B1 ALOX12P2 ARRB2 ASB9 B3GNT4 C3 CCDC121 CCZ1B CHST10 CIC CNNM4 CST6 CTDP1 EFHD2 ELOVL4 FBRS FBXO31 FILIP1L FLCN
FLJ22184 GAMT GFPT2 GINS4 GIT1 GNA14 GNAZ GTF2H3 HSPA1L IFT22 IL12RB1 INF2 IRF7 KCTD7 KRT13 LARP6 LIN7A LYPD1 MED15 MICAL3 MPP3 NABP2 NFKBIL1 NPTX1 NT5DC3
NXPH4 OPA3 OR12D2 PCDHB13 PIGQ PIP5K1C PLCB3 PLD2 PLEKHF1 PREX2 PRRG4 PRSS16 RIN2 RLF RNF122 RPL23AP32 S100A2 SAYSD1 SETD1A SGCG SLC9A1 SMPDL3B SPRY1 SRD5A3 STARD13
STRA6 STRN4 STX1A SUPT5H SUZ12P1 TBC1D19 TCTA TEP1 THBS3 TLN1 TMC7 TRAPPC14 TRMT2B UAP1L1 VAX2 WASF1 XK XRCC2 ZFAND3 ZNF226 ZNF276 ZNF34 ZNF701 ZNF85 ZSCAN2
